Organism: Homo sapiens
Source: Harmonizome dataset NIBR DRUG-seq U2OS MoA Box Gene Expression Profiles
Set type: drug perturbation
Association: gene-drug perturbation associations by differential expression of gene following drug perturbation
Measurement: gene expression by RNA-seq

Increased expression (77):
- RPS14 (ribosomal protein S14)
- RPS27 (ribosomal protein S27)
- MT1E (metallothionein 1E)
- S100A2 (S100 calcium binding protein A2)
- RPL37A (ribosomal protein L37a)
- COX8A (cytochrome c oxidase subunit 8A)
- CSNK2B (casein kinase 2 beta)
- RPLP2 (ribosomal protein lateral stalk subunit P2)
- RPLP1 (ribosomal protein lateral stalk subunit P1)
- FAU (FAU ubiquitin like and ribosomal protein S30 fusion)
- NDUFA9 (NADH:ubiquinone oxidoreductase subunit A9)
- S100A6 (S100 calcium binding protein A6)
- C19orf33 (chromosome 19 open reading frame 33)
- RPL18A (ribosomal protein L18a)
- ROMO1 (reactive oxygen species modulator 1)
- RPS29 (ribosomal protein S29)
- NDUFA11 (NADH:ubiquinone oxidoreductase subunit A11)
- RPL18 (ribosomal protein L18)
- RPL35A (ribosomal protein L35a)
- RPL38 (ribosomal protein L38)
- UQCR11 (ubiquinol-cytochrome c reductase, complex III subunit XI)
- UBC (ubiquitin C)
- RPS15 (ribosomal protein S15)
- RPS19 (ribosomal protein S19)
- ATOX1 (antioxidant 1 copper chaperone)
- MLF2 (myeloid leukemia factor 2)
- NLRP4 (NLR family pyrin domain containing 4)
- MYL12B (myosin light chain 12B)
- COX6B1 (cytochrome c oxidase subunit 6B1)
- UQCR10 (ubiquinol-cytochrome c reductase, complex III subunit X)
- NDUFB10 (NADH:ubiquinone oxidoreductase subunit B10)
- GSTP1 (glutathione S-transferase pi 1)
- TMEM258 (transmembrane protein 258)
- MTFP1 (mitochondrial fission process 1)
- RPS7 (ribosomal protein S7)
- TIMM8B (translocase of inner mitochondrial membrane 8 homolog B)
- BLVRB (biliverdin reductase B)
- MTLN (mitoregulin)
- SSR4 (signal sequence receptor subunit 4)
- TM9SF2 (transmembrane 9 superfamily member 2)
- NDUFA2 (NADH:ubiquinone oxidoreductase subunit A2)
- RPLP0 (ribosomal protein lateral stalk subunit P0)
- GSTO1 (glutathione S-transferase omega 1)
- PLK5 (polo like kinase 5 (inactive))
- RPS10 (ribosomal protein S10)
- COX5B (cytochrome c oxidase subunit 5B)
- NDUFB9 (NADH:ubiquinone oxidoreductase subunit B9)
- POLR2L (RNA polymerase II, I and III subunit L)
- RPS21 (ribosomal protein S21)
- COMMD4 (COMM domain containing 4)
- ALKBH7 (alkB homolog 7, RNA demethylase)
- DMAC1 (distal membrane arm assembly component 1)
- SLC35D4 (solute carrier family 35 member D4)
- NDUFB7 (NADH:ubiquinone oxidoreductase subunit B7)
- SPANXB1 (SPANX family member B1)
- S100A9 (S100 calcium binding protein A9)
- PSMB6 (proteasome 20S subunit beta 6)
- HSPA8 (heat shock protein family A (Hsp70) member 8)
- PRDX5 (peroxiredoxin 5)
- TSTD1 (thiosulfate sulfurtransferase like domain containing 1)
- MYL2 (myosin light chain 2)
- IRGM (immunity related GTPase M)
- TUFM (Tu translation elongation factor, mitochondrial)
- PSMB3 (proteasome 20S subunit beta 3)
- MRPL14 (mitochondrial ribosomal protein L14)
- CHURC1-FNTB (CHURC1-FNTB readthrough)
- LAMTOR4 (late endosomal/lysosomal adaptor, MAPK and MTOR activator 4)
- NDUFA3 (NADH:ubiquinone oxidoreductase subunit A3)
- ATP5MF (ATP synthase membrane subunit f)
- OST4 (oligosaccharyltransferase complex subunit 4, non-catalytic)
- NCSTN (nicastrin)
- RPS16 (ribosomal protein S16)
- RPL39 (ribosomal protein L39)
- SNRPD2 (small nuclear ribonucleoprotein D2 polypeptide)
- DDIT4 (DNA damage inducible transcript 4)
- RPS13 (ribosomal protein S13)
- MICOS13 (mitochondrial contact site and cristae organizing system subunit 13)

Decreased expression (58):
ZNF740, CHPF, MCM3, DHRS2, PKM, MAGED1, PDXDC1, RBFA, DCAF4, EBNA1BP2, HELZ, CCNG1, GNAI3, PMEPA1, DOCK6, PLIN2, SFPQ, ZNF71, SS18, NUCB2, CFDP1, RPL4, SENP1, HSPA1A, ERBIN,
PPM1G, YBX1, CCN2, ATG13, APTX, DDX5, SFTPA2, CLPTM1L, MEPCE, MAGEA3, MAF1, LRRC37B, TMEM38A, ARID1B, INTS3, HNRNPA2B1, TRIM37, VOPP1, MAGEA1, SERPINE1, ARF6, HNRNPD, MSMO1, DRC4, ATN1,
LOXL2, RPS4X, SRPK2, B4GAT1, CFLAR, FBXO31, SLX4, AFG3L2

Set: BE-03-XC62_0.1uM
Dose=0.1uM, 1-Ter-Butyl-3-P-Tolyl-1h-Pyrazolo[3,4-D]Pyrimidin-4-Ylamine, Apoptosis Inducers;Inhibitors of Signal Transduction Pathways;Abl Kinase Inhibitors;Src Kinase Inhibitors targeting ABL1, FYN, HCK, SRC, ABL2 (Novartis, 1400)
Link: https://pubchem.ncbi.nlm.nih.gov/compound/1400
